Organism: Homo sapiens
Source: CM4AI KOLF21J CRISPRi Gene Perturbation Atlas, Harmonizome

Up-regulated genes (241):
ABCA4, ABCA6, ABCA9, ABCB7, ABCC3, ABCC9, ACOT2, ACR, ACTR3C, ADAMTSL2, ADGRE3, ADM5, ADRB2, ALB, ALDH3B2, ANAPC13, ANKRD61, AP1S3, APOC2, APOL6, ARMC9, ASAH2, ASIC1, ATF7, ATG5,
BAP1, BPIFC, BTG4, C18orf32, C1orf105, C1orf232, C1orf52, C1QBP, C2orf78, C5orf46, C9orf152, CACNA1B, CAMK1G, CAMLG, CAPSL, CATIP, CBY2, CCDC42, CCDC57, CCDC83, CD37, CD8B2, CDC37L1, CDHR1, CELF3,
CFB, CHRDL2, CHSY1, CLEC20A, CLIP1, CNTN4, COL5A2, CRB1, CSAG3, CSF1R, CTSS, CYP26B1, CYTH4, DNAAF1, DNAAF5, DNASE1L2, DNTT, DRC11L, EBF2, EIF3M, EMX2, ENTPD3, ERVFRD-1, F7, FADS2,
FAM216B, FAM240A, FAM3D, FANCL, FBP2, FCER1G, FGFBP2, FIZ1, FLACC1, FNDC8, FOXA3, FZD1, GADD45GIP1, GAMT, GATA3, GBP3, GCKR, GHRH, GJA4, GNG5B, GPR150, GRK6, GRP, GSTM5, GTF2H4,
GTPBP6, GYPB, H1-6, HLF, HMCES, HSDL1, HSF2BP, HSPB9, IL12A, IL15RA, IL17F, KCNE1, KLK5, KMT5C, KNG1, KXD1, LAMB1, LAMP3, LCMT1, LCN1, LHX2, LMOD3, LMX1B, LRRC47, LRTM3,
LYAR, LYSMD4, LYST, MAGEB17, MAPK8IP3, MBNL1, METTL21A, MFAP3L, MIF, MOBP, MORN5, MOS, MUC6, MYEOV, MYH15, NAA20, NDUFB8, NID2, NOTCH2NLB, NR1H4, NR1I2, NR4A3, NT5DC4, NTSR2, NXNL1,
NXPH3, OR10G3, OR2A1, OR2L5, OR5A1, P2RY11, PALMD, PAX2, PCDHA3, PCDHB10, PDE6C, PDF, PGM5, PIGW, PLA2G12B, PLEK2, PMP2, PNLIPRP2, PNOC, PPP1R27, PRDM16, PROZ, PSCA, PSD2, PTK6,
PUM3, PVRIG, RASL12, RBX1, RCBTB1, RCC1, RGCC, RSPO1, S1PR1, SCIMP, SDK1, SDR16C5, SELP, SERPINC1, SLC1A2, SLC25A47, SLC26A1, SLC35A3, SLC5A1, SMCO3, SMIM17, SNTN, SOX4, SOX6, SPATA45,
SPINT1, SRGN, SSTR5, STXBP4, SV2B, TCF21, TDRD6, TEX13C, TEX38, TGM5, TIMD4, TMEM156, TMEM176B, TMEM184A, TNFRSF4, TOPBP1, TRANK1, TRIM67, TRMO, TTC9B, TUBG2, TYROBP, UBE2S, UBIAD1, UBQLNL,
UCHL5, UGT2B4, UMOD, VCX2, WDR37, WHRN, ZBED11, ZC2HC1B, ZC3H12D, ZFP42, ZFP90, ZNF24, ZNF268, ZNF517, ZNF662, ZNF99

Silenced gene: HLTF
